BRD-K37289225_-666_HEPG2_6.0_h_10.0_um
Homo sapiens, Harmonizome dataset LINCS L1000 CMAP Signatures of Differentially Expressed Genes for Small Molecules

Set type: small molecule perturbation
Association: gene-small molecule associations by differential expression of gene following small molecule perturbation
Measurement: gene expression by L1000 assay

Increased expression (36):
1060P11.3 ACP5 ADH1B AQP3 BASP1 CCL13 CCNG2 CHMP4A CITED2 CTSK CXCL14 DHCR24 DNAJC12 ECM1 FDFT1 FST GLS HMGCR HMGCS1 KRT17 MCOLN1 MSMO1 MYBL1 NEU1 NPY1R
OPN3 PDLIM2 PTGES PTGS1 RBM3 RNF167 SCD STX1A TFPI2 TXNDC9 UCHL1

Decreased expression (42):
ABAT, ADRB2, ANOS1, CCND2, CHI3L1, CLU, CYBB, DLK1, DPYSL3, EIF5A, ELANE, FABP1, FCGBP, GASK1B, GYG1, ID1, IGFBP7, ITGA6, ITM2A, KRT13, KRT19, KRT8, LAPTM5, LTF, MAGEA3,
MXRA7, PTCH1, PTGER4, PUF60, PXDN, RPL37A, RPL38, RPLP2, RPS11, SLC2A5, SORL1, SPARC, SRSF6, TLR4, TNIK, TNNC1, ZNF586
